Organism: Homo sapiens
Source: Enrichr library LINCS L1000 Chem Pert
Set type: genes differentially expressed after treatment with a drug or compound
Resource: https://clue.io/

Up-regulated or higher (44):
- AIM2 (absent in melanoma 2)
- CX3CR1 (C-X3-C motif chemokine receptor 1)
- TNFSF10 (TNF superfamily member 10)
- ALOX5AP (arachidonate 5-lipoxygenase activating protein)
- AKR1C1 (aldo-keto reductase family 1 member C1)
- PTGIS (prostaglandin I2 synthase)
- HK1 (hexokinase 1)
- TCN1 (transcobalamin 1)
- CCL2 (C-C motif chemokine ligand 2)
- MAFF (MAF bZIP transcription factor F)
- HTATIP2 (HIV-1 Tat interactive protein 2)
- KCTD12 (potassium channel tetramerization domain containing 12)
- PPARG (peroxisome proliferator activated receptor gamma)
- DUSP6 (dual specificity phosphatase 6)
- AXL (AXL receptor tyrosine kinase)
- MSMB (microseminoprotein beta)
- EAPP (E2F associated phosphoprotein)
- COLEC12 (collectin subfamily member 12)
- MGP (matrix Gla protein)
- IDE (insulin degrading enzyme)
- FOSB (FosB proto-oncogene, AP-1 transcription factor subunit)
- MLPH (melanophilin)
- VIM (vimentin)
- SRPX (sushi repeat containing protein X-linked)
- TCF4 (transcription factor 4)
- SERPINA3 (serpin family A member 3)
- KLHL24 (kelch like family member 24)
- MFAP5 (microfibril associated protein 5)
- CAPG (capping actin protein, gelsolin like)
- TFF1 (trefoil factor 1)
- CLEC2B (C-type lectin domain family 2 member B)
- EFNB2 (ephrin B2)
- GATA3 (GATA binding protein 3)
- FABP4 (fatty acid binding protein 4)
- DEGS1 (delta 4-desaturase, sphingolipid 1)
- CD36 (CD36 molecule (CD36 blood group))
- TRIB2 (tribbles pseudokinase 2)
- ENO2 (enolase 2)
- NR4A2 (nuclear receptor subfamily 4 group A member 2)
- ITGA6 (integrin subunit alpha 6)
- GPATCH8 (G-patch domain containing 8)
- NR3C1 (nuclear receptor subfamily 3 group C member 1)
- THBS2 (thrombospondin 2)
- LRP10 (LDL receptor related protein 10)

Down-regulated or lower (41):
- DHRS2 (dehydrogenase/reductase 2)
- PRKCB (protein kinase C beta)
- SORL1 (sortilin related receptor 1)
- PNMA2 (PNMA family member 2)
- IGL (immunoglobulin lambda locus)
- GINS1 (GINS complex subunit 1)
- IGKV4-1 (immunoglobulin kappa variable 4-1)
- HAT1 (histone acetyltransferase 1)
- CPA3 (carboxypeptidase A3)
- TIMM9 (translocase of inner mitochondrial membrane 9)
- MPO (myeloperoxidase)
- PKP1 (plakophilin 1)
- UBE2C (ubiquitin conjugating enzyme E2 C)
- PLK1 (polo like kinase 1)
- PTGDS (prostaglandin D2 synthase)
- IL1R1 (interleukin 1 receptor type 1)
- CCNA2 (cyclin A2)
- CARHSP1 (calcium regulated heat stable protein 1)
- CXCL13 (C-X-C motif chemokine ligand 13)
- ID1 (inhibitor of DNA binding 1)
- SLPI (secretory leukocyte peptidase inhibitor)
- TMEM176B (transmembrane protein 176B)
- LGALS3BP (galectin 3 binding protein)
- KIF20A (kinesin family member 20A)
- KAZN (kazrin, periplakin interacting protein)
- CA2 (carbonic anhydrase 2)
- BIRC5 (baculoviral IAP repeat containing 5)
- PBK (PDZ binding kinase)
- IGKV1-5 (immunoglobulin kappa variable 1-5)
- GPI (glucose-6-phosphate isomerase)
- CEBPA (CCAAT enhancer binding protein alpha)
- SKP2 (S-phase kinase associated protein 2)
- FGFR2 (fibroblast growth factor receptor 2)
- RRBP1 (ribosome binding protein 1)
- SPARC (secreted protein acidic and cysteine rich)
- CLU (clusterin)
- ADI1 (acireductone dioxygenase 1)
- GLDC (glycine decarboxylase)
- GCH1 (GTP cyclohydrolase 1)
- TUBA4A (tubulin alpha 4a)
- DDIT4 (DNA damage inducible transcript 4)

Gene set: LJP006 HEPG2 24H-JW-7-24-1-3.33
